Organism: Rattus norvegicus
Source: Enrichr library DrugMatrix
Set type: genes differentially expressed in rat or human cells and tissues after a compound
Resource: https://ntp.niehs.nih.gov/drugmatrix/

Up-regulated or higher (290):
Aanat, Abcb10, Acp5, Acta2, Adora1, Adora3, Adra1b, Agpat1, Akap4, Akr1a1, Amacr, Anapc5, Ap2m1, Araf, ARD1, Arhgap4, Arhgap45, Arhgdib, Arhgef7, Arpc1b, Ash2l, Asic3, Tat, Atp5pb, Atp6v1c1,
Aven, B3gnt7, Baat, Bach1, Bnip3l, Bsg, Bst1, Btg3, C18h18orf32, C1h11orf58, C1qbp, Calm2, Cavin2, Ccna2, Ccr5, Cd36, Cd47, Cd63, Cd74, Cdk1, Cdkn2c, Ceacam1, Cenpt, Cep85, Cggbp1,
Chd3, Chd8, Ciapin1, Clu, Cnn2, Commd10, Coq3, Cotl1, Creb1, Ctla2a, Ctnnal1, Ctsh, Cuta, Cxxc5, Cyb561a3, Daam1, Dao, Dapk1, Dek, Dennd4b, Dhrs1, Dot1l, Dstn, Dusp2, Dut,
Ebf1, Ehd2, Eif2s2, Eif3g, Eps8, Ercc3, Erp29, F5, Fads1, Fbxl5, Fcer2, Fcgrt, Fermt3, Fgl2, Fip1l1, Flna, Fnbp4, Foxa3, Gabpb1, Galnt2, Galnt5, Gatad1, Gatad2b, Gdi2, Ghdc,
Git2, Gldc, Gmfg, Gphn, Gpsm3, Gpx3, Grn, Gss, Gstp1, Gtpbp2, Hand1, Hmga2, Hmgb2, Hpn, Iars1, Idh3g, Igfbp5, Inhbe, Irf9, Isca2, Itm2c, Jchain, Jun, Kansl2, Kcnj5,
Kcnn4, Kcnt1, Kmt2b, Kmt5c, Kti12, Lamtor1, Lat, Ldha, Ldhal1, Lig4, Limd2, LOC100912041, Lrg1, Lrrc41, Lsm14a, Ly6g6c, Macroh2a1, Maf1, Mag, Marf1, Mat2b, Mbd3, Mdh2, Med1, Mgst1,
Mmgt2, Mmp2, Mrpl17, Mrps5, Mtpn, Myo1g, Myo9b, Nap1l1, Naxe, Ncln, Ndufaf8, Ndufb8, Nedd4, Nfkb1, Nkg7, Nlgn2, Nlrp6, Nptxr, Npy, Numb, Nup37, Nup54, Orm1, Osbpl9, P2rx1,
Pabir1, Pacrgl, Pbx3, Pcmtd2, Pcna, Pcp4l1, Pcyt1a, Pde2a, Pdlim1, Pecr, Pemt, Pgap4, Phf2, Pias1, Pip5k1c, Pitpnm1, Pkd2, Pnrc2, Polr2c, Polr2g, Popdc2, Ppif, Ppp1cc, Ppp2r1b, Ppp3r1,
Prdx1, Prg2, Prph, Prpsap2, Psma6, Psmb9, Psmd11, Psme1, Psmg1, Ptafr, Ptgds, Pts, Pttg1ip, Rab11fip5, Rabl6, Rac1, Racgap1, Rack1, Rapsn, Rbpms, RGD1563521, Rhog, Rnf114, Rpl21, Rpl29,
Rpl6, Rps10, RT1-DMa, S100b, Sars1, Scoc, Selenop, Septin1, Septin5, Sert1, Sgta, Slc17a5, Slc25a36, Slc25a45, Slk, Slpi, Smad5, Smim14, Sms, Snw1, Sod2, Sp110, Sp140, Spc24, Spcs3,
Sptbn1, Src, Srgn, Srpk1, Srrm1, Srsf3, Stk38, Sult1c2a, Sumf2, Sumo3, Tacr1, Taf1c, Tagln2, Tes, Tln1, Tm4sf4, Tmem50a, Tnf, Tollip, Tomm22, Tpm4, Tpsb2, Tpt1, Trnt1, Ttyh3,
Tubb5, Unc119, Unc5a, Uqcrh, Usp14, Usp33, Vim, Vipr1, Vwf, Ybx1, Ypel3, Ywhag, Ywhah, Zfp469, Zfp787

Down-regulated or lower (310):
Txn1, Tgfbr1, Zranb3, Ap1s2, Serpini2, Spon2, Psma4, Apobec1, Serpina3m, Stx1b, Ltb4r, Pnp, Actl6a, Tcp1, Tmpo, Cdc25b, Ccni, Rgr, Ciao2a, Thpol1, Clk3, Ccng1, Hnrnpk, Rrp7a, Atosb,
Lrpap1, Resf1, Ibsp, Tspan8, Stmn1, Lyl1, Arrb2, Fcnb, Cyb5a, Rbbp7, Fbl, Tbca, Ccdc47, Lsm5, Mrps11, Rps3a, Rps15, Anxa1, Hprt1, Tcp11l2, Alox5ap, Cops9, Rsad2, Rai14, Usp7,
Fam111a, Nmnat3, Pgk1, Furin, Hmbs, Zfand6, Hrk, Scn4a, Fcna, Rps11, Mif, Hccs, Usp5, Bsdc1, RGD1564906, Cops6, LOC685548, Rnf10, Cndp1, Fth1, Prf1, Lcp1, Ndufb10, Pitpnb, Ran,
Avpr2, Tmem158, Tmcc2, Tyrobp, Capn9, Deaf1, Snrpa, Rnase3, Faap24, RGD1561181, Otud3, Nxt1, Slc6a8, Acox2, Zeb1, Rnpep, Psmd13, Baz1b, Anp32e, Stip1, Kel, H1f0, Son, Rpl23, Kctd4,
Echdc2, Hmgn3, Acox1, Nup153, Clybl, Hp, Pgam1, Psmb3, Col9a2, Pom121, Mmp14, Rpl39, Or1e35b, Dhrs11, Ybx3, Fmc1, Pnck, Vps51, Ip6k1, Cdkn3, Psma5, Acsl4, Als2cl, Adam15, Hopx,
Cish, Alad, RT1-DMb, Rgs2, Lig1, Atp2b1, Lrba, Fam89b, Mrpl27, Lyz2, Cyp2c22, Rpp30, Rmnd5a, Gusb, Gabarap, Rps6, Asxl1, Cd1d1, Prelid1, Isca1, Bpgm, Efnb3, Wdr1, Iqgap3, Cabp7,
Alox15, Slc6a18, Dnase1l3, Slc3a2, Banf1, Ndufa5, Cops4, Atp1a3, Amfr, Jkamp, Rpsa, Snrpb, Hspe1, Ehhadh, Ucp2, Pklr, Cd320, Babam2, Rps20, Fbxo9, Grpr, Pms2, Hspa5, Ncoa3, Npm1,
Map4k3, Copb2, Lilrb4, Emb, St3gal5, Capn15, Rhoc, LOC100125365, Churc1, Grik5, Kcna2, Atp5mc2, Tnfsf12, Stk10, Lamtor4, Polr2i, Mkrn1, Gda, Abtb1, Mxd3, Ddx39a, Ppp4r3a, Akap6, Pycard, Nfyc,
Nr0b1, Lgals3, Rpl10, Fez2, Mki67, Bcas2, Ncaph2, Abhd14b, Gtf3c5, Eif2s1, Rpl10a, Dusp14, H2az2, Cox7b, Cpeb4, Urod, S100a9, Rpl12, Col1a1, Psma2, Dohh, Alas2, Trak2, Padi3, Srd5a3,
Acbd3, Txnip, Gpr12, Srsf5, Tmem256, Pgap6, Mgat3, Tmem86a, Fam76a, Kifc1, Lcn2, Tmem14c, Synj1, Tfrc, Smox, Hspa8, Zmat2, Vapb, Coxfa4l3, Prdx4, Glp1r, Sparc, Snx3, Clpp, Chrna1,
Rdh5, Folr1, Exoc3l4, Katnbl1, Rec114, Tmem41a, Oas1k, LOC120101643, Trir, Tprg1l, Tnfrsf12a, Pld2, Setd1a, Bola3, Pfkl, Acyp1, Smco4, LOC498277, Tubb4b, Mpp1, Psme4, Brd7, Hsd17b7, Gsta2, Prdx2,
Psmd9, Vdr, Prc1, Gpnmb, Atp5mc3, Psme3ip1, Urah, LOC641523, Adrb2, Slc7a9, Tp53, Papolb, Vdac2, Nid2, Mrfap1, S100a4, Xpo7, Eef1b2, Rab11a, Hipk1, Creg1, Tuba1b, Cks2, Vom2r40, Zfp36l2,
Or1n1, Apoa2, Lamp1, Serp1, Hrh3, Selenow, Cox17, LOC366772, Timm13, Rrp1

Set: Catechol-195 mg/kg in Saline-Rat-Bone marrow-5d
